Organism: Homo sapiens
Source: Harmonizome dataset CMAP Signatures of Differentially Expressed Genes for Small Molecules
Set type: small molecule perturbation
Association: gene-small molecule associations by differential expression of gene following small molecule perturbation
Measurement: gene expression by microarray

Increased expression (96):
AQP1, ARG2, ARHGAP33, ARSF, ATF7IP2, ATG4B, AVIL, C2CD2L, CARHSP1, CBX6, CIITA, CLN5, CNGB3, CORT, CRYGD, CSF2, CXCR3, CYLD, DECR2, DHPS, DLGAP1, DUS2, E2F1, EPOR, FASTK,
FKBP8, GANAB, GDF3, GIMAP5, GLG1, GSPT2, HDAC5, HTT, IDH3G, ILRUN, INO80B, INSR, KBTBD4, LGALS13, LMO3, MAGOHB, MAML3, MAP2K2, MOAP1, MPP2, MPPED1, MST1, MUC1, MYO9B, MZF1,
NACA4P, NDRG3, NPAT, NXPH3, OLIG2, ORC4, PAFAH1B3, PALM, PDXK, PIGZ, PITPNA, POLG, PPME1, PPP4C, PRLR, PSG9, PTPRT, RASL10A, RCVRN, RGS2, RNASEL, SATB1, SCD, SGK2, SH3BP2,
SKAP2, SLC35E3, SLC4A2, STAB2, SZRD1, TACR1, TBX2, TEX13B, TIPIN, TMEM127, TMEM209, TMEM70, TNFRSF25, TNK2, TSR3, TUBA4B, UAP1L1, UBA7, USF2, ZBTB43, ZNF821

Decreased expression (97):
USP11, NPAP1, LEFTY2, BAHD1, PRODH2, NEO1, GPA33, KIR2DL5A, STXBP1, FSCN3, SIK1, OR7E156P, IRF2, SULT1B1, PRPSAP2, VIPR1, ZBTB16, GDPD3, BCL2L14, MAPK3, PELP1, RAMP3, AIRIM, APOD, ABL2,
RABL6, MNAT1, RAD51AP1, TRIM8, ZNF219, CLCN6, AOAH, GORASP1, RNASE3, PWP2, GSTA4, SLC8B1, HBBP1, RNF125, PRDM5, PRKRIP1, TGFB3, UNC13B, COX16, UBA5, POMGNT1, HAND1, DPYD, LAIR2, ZNF770,
ERMP1, PKIG, SLC22A5, ZBTB22, TAS2R1, BIN2, CHMP1A, PHKG2, POTEKP, IPPK, HERC3, PLD2, ASAP1-IT1, KRT86, GPR35, FGF4, AGPAT3, TPST2, IREB2, CLDN11, PGC, ARHGAP10, OSGEPL1, GRHL2, CRYAB,
PDE8B, GRM4, SOX21, B3GNT2, ERCC4, DUSP13B, ACP6, ZC4H2, LEMD3, GML, DENND4C, FCHO1, JAM2, CERT1, ACVRL1, GPR15, MGMT, HS3ST2, CTAGE9, BHMT, URGCP, GFI1

Set: tamoxifen-380
